CPC003 PC3 6H-jtc 801-10.0
Homo sapiens, Enrichr library LINCS L1000 Chem Pert

Set type: genes differentially expressed after treatment with a drug or compound
Resource: https://clue.io/

Up-regulated or higher (170):
ABCA4, ABCA5, ABCA6, ABHD2, ACAA2, ADAM11, ADCY2, ADH5, ADRA1A, AGO2, AIRIM, AK2, AKR1C3, ANP32A, AP2S1, APEH, APMAP, APOE, APOOL, AQP1, ARHGAP28, ARHGAP33, ARHGAP35, ARHGEF15, ARHGEF3,
ARID5B, ARL6IP4, ASPN, ATP11A, ATP1A1, ATP5F1D, ATXN10, AURKA, AZGP1P1, BRD3OS, C5, CACNA1I, CALM3, CALU, CAPG, CAPN10, CARMIL1, CASP1, CCKAR, CCL25, CCR9, CD74, CDC14B, CDC25B, CDHR1,
CELF3, CERS4, CFH, CLDN7, CLEC4A, CMAS, CNTN1, COL1A1, COPZ2, CORIN, CORO1A, CRBN, CRY2, CRYGA, CRYGB, CRYGC, CYP51A1, DBH, DCAF11, DDX18, DICER1, DKC1, DNAI2, DPM2, DSG2,
DTL, DTNA, EDA, EHD1, EMC7, EN1, ENPP1, EPB41L3, EPS8, ERLIN1, ESR1, FAM131B, FAM149B1, FBL, FBXL12, FN1, FOXC2, FOXRED2, GEMIN4, GLO1, GPR107, GPR22, GTF2H2B, HAVCR1, HEMK1,
HIGD1B, HIGD2A, HLA-DRA, HLF, HNF4G, HSD17B11, HSP90B1, IFNA2, IGHM, IL16, ITGB3, JPT2, KIF5C, LAP3, LRPAP1, MELK, MNAT1, NALF2, NFATC3, NOS3, NOTCH1, NOX4, NPBWR2, NPEPL1, NR0B1,
NR0B2, NR2F6, PCLAF, PHKB, PKLR, PLCE1, PLXDC1, PLXNA1, PMP22, PMPCA, PNLIPRP2, PPCDC, PPP1R14B, PTK2B, PUDP, RAD51C, RAP1GAP, RARB, REEP4, RFX1, RNGTT, RPA1, RPA2, RREB1, RTN3,
SERPINA6, SMC1A, SMNDC1, SOX11, ST3GAL6, SYK, TBXA2R, TG, TRAPPC3, UBE2C, UBQLN2, UGCG, VAV3, WASHC4, WNT7A, WSB2, ZC3H7B, ZNF132, ZNF586, ZWINT

Down-regulated or lower (69):
- BEND5 (BEN domain containing 5)
- PPWD1 (peptidylprolyl isomerase domain and WD repeat containing 1)
- MAPKAPK2 (MAPK activated protein kinase 2)
- CAPN3 (calpain 3)
- ESS2 (ess-2 spliceosome associated protein)
- EVA1B (eva-1 homolog B)
- AMBN (ameloblastin)
- CDC14B (cell division cycle 14B)
- BTF3 (basic transcription factor 3)
- CDK10 (cyclin dependent kinase 10)
- ZNHIT3 (zinc finger HIT-type containing 3)
- OXCT1 (3-oxoacid CoA-transferase 1)
- ATP8B2 (ATPase phospholipid transporting 8B2)
- BABAM2 (BRISC and BRCA1 A complex member 2)
- STAT5B (signal transducer and activator of transcription 5B)
- GATA2 (GATA binding protein 2)
- ABCC8 (ATP binding cassette subfamily C member 8)
- CASP7 (caspase 7)
- CAPRIN1 (cell cycle associated protein 1)
- GUCA2B (guanylate cyclase activator 2B)
- ZNF91 (zinc finger protein 91)
- ASCC3 (activating signal cointegrator 1 complex subunit 3)
- COPB2 (coat protein complex I subunit beta 2)
- CD84 (CD84 molecule)
- HBB (hemoglobin subunit beta)
- CLUL1 (clusterin like 1)
- ZNHIT6 (zinc finger HIT-type containing 6)
- ZNF862 (zinc finger protein 862)
- BTN3A1 (butyrophilin subfamily 3 member A1)
- BCAR3 (BCAR3 adaptor protein, NSP family member)
- GFI1B (growth factor independent 1B transcriptional repressor)
- ASB1 (ankyrin repeat and SOCS box containing 1)
- ZSCAN12 (zinc finger and SCAN domain containing 12)
- CTTN (cortactin)
- DDX3X (DEAD-box helicase 3 X-linked)
- C2CD2 (C2 calcium dependent domain containing 2)
- GPR25 (G protein-coupled receptor 25)
- CD58 (CD58 molecule)
- BTC (betacellulin)
- DAXX (death domain associated protein)
- ADK (adenosine kinase)
- NIPSNAP1 (nipsnap homolog 1)
- BAD (BCL2 associated agonist of cell death)
- CSTF1 (cleavage stimulation factor subunit 1)
- MAN2B1 (mannosidase alpha class 2B member 1)
- CD55 (CD55 molecule (Cromer blood group))
- CD7 (CD7 molecule)
- RECK (reversion inducing cysteine rich protein with kazal motifs)
- ZNF783 (zinc finger protein 783)
- LSR (lipolysis stimulated lipoprotein receptor)
- AP4S1 (adaptor related protein complex 4 subunit sigma 1)
- ZNHIT2 (zinc finger HIT-type containing 2)
- MTCL1 (microtubule crosslinking factor 1)
- ZNF79 (zinc finger protein 79)
- RRN3 (RNA polymerase I transcription factor RRN3)
- CD68 (CD68 molecule)
- ZSCAN16 (zinc finger and SCAN domain containing 16)
- CDK1 (cyclin dependent kinase 1)
- OGFOD2 (2-oxoglutarate and iron dependent oxygenase domain containing 2)
- DDR1 (discoidin domain receptor tyrosine kinase 1)
- AURKA (aurora kinase A)
- PSME2 (proteasome activator subunit 2)
- CFLAR (CASP8 and FADD like apoptosis regulator)
- CALM1 (calmodulin 1)
- HROB (homologous recombination factor with OB-fold)
- ATP6V1D (ATPase H+ transporting V1 subunit D)
- CAPNS1 (calpain small subunit 1)
- DNASE2 (deoxyribonuclease 2, lysosomal)
- CD47 (CD47 molecule)
